Organism: Mus musculus
Source: Enrichr library TF Perturbations Followed by Expression
Set type: genes differentially expressed after knockdown, knockout, mutation or overexpression of the named gene
Resource: http://www.ncbi.nlm.nih.gov/geo/

Up-regulated or higher (254):
Ciart Ms4a7 Gbp2 Cd33 Spon2 Gstt2 Zg16 Ccr1 Rhd Ubl5 Scimp Gzmb Itga8 Kel Clec12a Mogat1 Nr2f6 Ccl8 Mcm2 Fcer1g Tex12 Pla2g1b Sycn H2ac7 Spic
Gdpd1 Fignl1 Tlr7 H3c6 Cpa1 Acot1 Sqstm1 Slc25a25 Cd4 Cyp8b1 Pdk4 Ccl24 Hmox1 Hspb1 Smad9 Dapp1 Treml4 GVINP1 Gypa Ccl2 Cd74 Ccna2 C3ar1 Inhbe Edn1
Fitm1 Eya1 Srpx2 Epor Dgki Gp2 Serpine2 Prss2 Klrc1 Ifi44 Alox5ap Klk1 Igfbp3 Ccl7 Abca9 Tbx20 Apoa4 PRSS3P1 Slamf7 Gprc5b Sike1 Clec5a Cpb1 Trgv2 Tnf
Mki67 Cxcl10 Cited2 Blvrb Tcf19 Chrna2 Meig1 Vcam1 Pex11a Slc1a3 Ccnb2 Alox5 Gzma Crat Trhde Csad Lgals1 Lpcat2 Ebi3 Kcnk5 Slamf6 Dbp Prg2 Cd300a Osbpl3
Chp2 Chek2 Slc22a5 H3c8 Pnliprp1 Sting1 Glrx Capg Cela2a Timp3 NR1I4 Cela1 Slc2a2 Bub1 Slc17a8 Fbln5 Otulinl Clec7a Mtnr1a Hcar2 Paqr7 Slc25a21 Gpr65 Tlr8 Clps
Ccnd2 Ccnf Bcl6 Defb1 Plek Renbp Gapt Acot2 Cidea Trem2 Ccnb1 Ahsp Fos H3c2 Epx Pf4 Slc2a5 Abhd6 Aloxe3 Slc14a1 Etv1 Fibp Gadd45b Nkg7 Emp3
Bmp4 Dnajb13 H2ac25 Ect2 Vdr Ctrl Serpini2 Obp2a Ifi30 Ppbp Cd300ld Me1 Rpl10l Ehhadh F2rl2 Plk1 H3c3 Angpt2 Rgs13 H3c10 Cel Vps33b Tmem119 Rpp40 Fpr1
Cd68 Ctse Asns Gsta1 Sdr9c7 Gpx6 Cidec Sucnr1 Gfra2 Erbb4 Cela3b Bin2 Basp1 Aldh3a2 Retsat Hykk Gas2 Rab30 Cd7 Nat8 Nudt9 Ctrb1 Cfp Hsd3b2 Ccn1
Cpa2 Slc15a2 Fabp2 Ccl3 Skp2 Sgk2 Inmt Mmp13 Tbxas1 H2ac15 Omd P2ry13 Mgll Tppp Nt5dc2 Ocstamp Vnn1 Spc25 Hpgds Mfsd2a Rhbdl1 Havcr2 Cenpn Clec10a Zdhhc2
Nr1i3 Slc4a1 Taf9b Kbtbd12 Slc15a5 Parvg Arsa Elovl3 Dusp1 Hemgn Fxyd5 Fam13a Rhag Lyve1 Rnase1 Asf1b H3c11 Pole2 Gna15 Olig1 Alas2 Cd180 Lipg Kcnj10 Ly96
Slc37a2 Pnliprp2 Uprt Pnlip

Down-regulated or lower (189):
Xirp2, Syt12, Snora74a, Tpm2, Fmo3, Igfbp1, SAA3P, Gfpt1, Idi1, Slc13a3, Myh2, Derl3, Acp3, Krt19, Myl1, Fabp3, Themis, Slc13a5, Cxcl1, Fabp5, B3galt1, Adgrg7, Tnni2, Gan, Lrg1,
Sdf2l1, Pcsk9, Alpk1, Ly75, Fndc3b, Cyp51, Arhgef26, Fam81a, Saa2, Lcn2, Mmp7, Habp2, Cyp2s1, Stk38l, Tmprss2, Syne4, Myh1, Mybpc1, Cux2, Lpin1, Socs2, Polr2k, Slc11a2, Tnnc2, Chrna4,
B4galnt2, Lrig1, Ankrd2, Hp, Bnc2, Ighm, Muc6, Smpd3, B4galt1, Isyna1, Mb, Slc37a1, Dnajc12, Serpina10, Osgin1, St6gal1, Snora16a, Mfap5, Prtn3, Casq1, Cd69, Orm1, MT2A, Cxcl14, Cyb561,
Atp11a, Esr1, Myot, Apcs, Pla2g7, Mvd, Clca1, Pnpla3, Hmgcr, Adam23, Clp1, Snora73a, Fasn, Actn2, Gabrp, Arhgap20, Snora73b, Aldh3b2, Tspyl2, Creld2, Mvk, Raph1, Slc35b3, Nudt10, Txlnb,
Cd302, Sult1e1, Adgb, Scara5, Rpap3, Sprr2b, Mir505, Ccdc149, Muc1, Hspa13, Il1rn, Mid1, Tnnt3, Mpped2, SNORA3A, Clca2, Tiparp, Cyp17a1, Rangrf, Ckmt2, Itih3, Acta1, Slc41a2, Dapl1, Cerkl,
Slc25a19, Hmgcs1, Bhlha15, Malat1, H19, Sqle, Il13ra1, Shisa5, Alox15, Slpi, Fgl1, Tff3, Prg4, Saa1, Kcnt2, Lss, Lbp, Tmod4, Slc39a7, Myh4, Chrm3, Cpne8, Tgm1, Pcolce2, Pdia5,
Cish, Sgcg, Fmo4, Rcan2, Igkj1, Atp2a1, Osmr, Gas6, Nipal1, Abra, Niban2, Dmbt1, Klhl41, Rbp1, Gpr52, Grem2, Cd14, Elf3, Trdn, Acsl3, Acaca, Slc39a14, Orm2, Tifa, Mtmr11,
Sfrp1, Slc1a4, Mucl1, Il1r1, Onecut1, Snora65, Mmd2, Atp6v0d2, Ighg3, Igkc, Steap4, Reg3g, Fga, Cobl

Gene set: MYC MYC  VS WT MOUSE GSE55272 CREEDSID GENE 1820
Study: GSE55272
